Gene set: CPC006 SW620 6H-BRD-K57080016-80.0
Species: Homo sapiens
Database: Enrichr library LINCS L1000 Chem Pert
Set type: genes differentially expressed after treatment with a drug or compound
Resource: https://clue.io/

Up-regulated or higher (52):
- ADD3 (adducin 3)
- ADH5 (alcohol dehydrogenase 5 (class III), chi polypeptide)
- ALDOA (aldolase, fructose-bisphosphate A)
- APOC4 (apolipoprotein C4)
- ATP2C1 (ATPase secretory pathway Ca2+ transporting 1)
- BBS4 (Bardet-Biedl syndrome 4)
- BNC2 (basonuclin zinc finger protein 2)
- BRCA2 (BRCA2 DNA repair associated)
- BUB1 (BUB1 mitotic checkpoint serine/threonine kinase)
- C2CD5 (C2 calcium dependent domain containing 5)
- C5 (complement C5)
- CD55 (CD55 molecule (Cromer blood group))
- CLEC1B (C-type lectin domain family 1 member B)
- CLN3 (CLN3 lysosomal/endosomal transmembrane protein, battenin)
- CRY2 (cryptochrome circadian regulator 2)
- EDA2R (ectodysplasin A2 receptor)
- ELK1 (ETS transcription factor ELK1)
- G6PC2 (glucose-6-phosphatase catalytic subunit 2)
- GRK5 (G protein-coupled receptor kinase 5)
- HEATR1 (HEAT repeat containing 1)
- IDUA (alpha-L-iduronidase)
- IL17RC (interleukin 17 receptor C)
- IL6ST (interleukin 6 cytokine family signal transducer)
- KIF22 (kinesin family member 22)
- NXT1 (nuclear transport factor 2 like export factor 1)
- OGG1 (8-oxoguanine DNA glycosylase)
- OXA1L (OXA1L mitochondrial inner membrane insertase)
- PKLR (pyruvate kinase L/R)
- PLP1 (proteolipid protein 1)
- PLS3 (plastin 3)
- PLXDC1 (plexin domain containing 1)
- PLXNA1 (plexin A1)
- PMAIP1 (phorbol-12-myristate-13-acetate-induced protein 1)
- PROM1 (prominin 1)
- PSMA7 (proteasome 20S subunit alpha 7)
- RAB5A (RAB5A, member RAS oncogene family)
- RFX1 (regulatory factor X1)
- RGS5 (regulator of G protein signaling 5)
- RNASEH2A (ribonuclease H2 subunit A)
- RPL18 (ribosomal protein L18)
- SEC63 (SEC63 protein translocation regulator)
- SIKE1 (suppressor of IKBKE 1)
- SLC22A1 (solute carrier family 22 member 1)
- SLC38A6 (solute carrier family 38 member 6)
- SLC38A7 (solute carrier family 38 member 7)
- SNCA (synuclein alpha)
- SPINK2 (serine peptidase inhibitor Kazal type 2)
- SSTR3 (somatostatin receptor 3)
- TALDO1 (transaldolase 1)
- TANC2 (tetratricopeptide repeat, ankyrin repeat and coiled-coil containing 2)
- TRPM3 (transient receptor potential cation channel subfamily M member 3)
- ZNF287 (zinc finger protein 287)

Down-regulated or lower (44):
- ABCA5 (ATP binding cassette subfamily A member 5)
- ABCA6 (ATP binding cassette subfamily A member 6)
- ADAM23 (ADAM metallopeptidase domain 23)
- ADAMTS7 (ADAM metallopeptidase with thrombospondin type 1 motif 7)
- AMACR (alpha-methylacyl-CoA racemase)
- ANK2 (ankyrin 2)
- ARHGAP25 (Rho GTPase activating protein 25)
- ARHGAP35 (Rho GTPase activating protein 35)
- ARHGEF3 (Rho guanine nucleotide exchange factor 3)
- ASMT (acetylserotonin O-methyltransferase)
- BHLHE40 (basic helix-loop-helix family member e40)
- CA4 (carbonic anhydrase 4)
- CACNB1 (calcium voltage-gated channel auxiliary subunit beta 1)
- CALU (calumenin)
- CALY (calcyon neuron specific vesicular protein)
- CAPN10 (calpain 10)
- CARMIL1 (capping protein regulator and myosin 1 linker 1)
- CCL5 (C-C motif chemokine ligand 5)
- CDC40 (cell division cycle 40)
- CDK8 (cyclin dependent kinase 8)
- CLPTM1 (CLPTM1 regulator of GABA type A receptor forward trafficking)
- CRIM1 (cysteine rich transmembrane BMP regulator 1)
- CTNNAL1 (catenin alpha like 1)
- DLGAP4 (DLG associated protein 4)
- DNAH6 (dynein axonemal heavy chain 6)
- EHMT1 (euchromatic histone lysine methyltransferase 1)
- FAM149B1 (family with sequence similarity 149 member B1)
- FAM153A (family with sequence similarity 153 member A)
- GPD2 (glycerol-3-phosphate dehydrogenase 2)
- HCN2 (hyperpolarization activated cyclic nucleotide gated potassium and sodium channel 2)
- HDAC6 (histone deacetylase 6)
- IFNA14 (interferon alpha 14)
- IGFBP1 (insulin like growth factor binding protein 1)
- IGFBP2 (insulin like growth factor binding protein 2)
- ITGB4 (integrin subunit beta 4)
- JPT2 (Jupiter microtubule associated homolog 2)
- KDM5A (lysine demethylase 5A)
- KIF5C (kinesin family member 5C)
- MELK (maternal embryonic leucine zipper kinase)
- PARP1 (poly(ADP-ribose) polymerase 1)
- PDIA6 (protein disulfide isomerase family A member 6)
- RUVBL1 (RuvB like AAA ATPase 1)
- SH3BP5 (SH3 domain binding protein 5)
- SPAG7 (sperm associated antigen 7)
